Organism: Homo sapiens
Source: Harmonizome dataset LINCS L1000 CMAP Signatures of Differentially Expressed Genes for Small Molecules
Set type: small molecule perturbation
Association: gene-small molecule associations by differential expression of gene following small molecule perturbation
Measurement: gene expression by L1000 assay

Increased expression (115):
RARRES2 GNAS PLPPR4 TYROBP TTC3 TMSB15A MXI1 CKB COL6A1 NDUFB2 TUSC3 TFPI2 XIST DPYSL3 SCGB1A1 CXCL13 DKK3 ALDH7A1 NR4A2 FOLR1 GUCY1B1 SERPINF1 TIMP3 SPON2 MYC
PPIB LAPTM4B SPARCL1 LAMP2 IL1R1 AQP1 CXCL10 BACE2 CD84 APLP2 SERPING1 HSPA6 GADD45B ESD FOSB MXRA7 POLR2L ACKR1 PRKAR2B ME1 SSR4 SGCB ALDH5A1 ITM2A HBB
A2M ANXA1 ATP6AP1 PCOLCE2 UQCR11 HCAR3 ATF3 SERPINA5 FHL1 LAMP3 SAT1 GPX3 ERBB4 TPGS2 NUCB1 MMP1 CADM1 FBLN1 BTG2 PERP PCSK6 HLA-DPA1 HLA-DQB1 PRDX4 TMEM14B
PTPRC TSPAN4 MAOA CTTN IER3 CFD SORD NR4A1 CETN2 CPE HLA-DPB1 HMGN5 LGMN CCL20 CIB1 EGFL6 PTGS1 C1QA TCFL5 ADH1B TNFAIP3 COL11A1 IGFBP3 VWF CD3D
TSPAN7 HLA-DQA1 PROS1 RBP1 H1-2 DSP SNX10 DAB2 IL7R ICAM1 GNAI1 GUK1 1060P11.3 WNT5A SFTPC

Decreased expression (85):
VCAN, FZD7, WSB1, TUBA4A, PRPF4, CALML5, CCNB2, CSGALNACT1, GCH1, ILF3, PDHX, FBL, GINS1, LMNB1, LTF, TRAPPC3, SRSF5, CDK7, TIMM9, TMX4, USP22, PDS5A, POSTN, HMGB3, CDC20,
DLGAP5, RAE1, HMGB2, NET1, TXLNA, AURKA, SLC16A3, MCM7, NOP56, DKK1, XPO1, KRT7, PPFIBP2, TSPYL5, RIN2, NASP, LASP1, MCM3, MKI67, LIPG, TRAM2, CENPA, ARF6, TMPO, PIP4K2B,
PLK2, POLE2, PCNA, PCGF2, CEACAM6, RARRES1, MAPKAPK2, ATP1B1, TLR4, HNRNPH1, CDC25B, CDC25A, JADE2, DNMBP, RAD23B, TCN1, CRK, MYO10, EED, MELK, PROM1, USP1, YWHAE, CLTA, ATP1A1,
CEP55, MSH6, FEN1, TBP, CCNA2, BLMH, LBR, CTBP2, KEAP1, STUB1

Gene set: BRD-K19220233_JNK-9L_MDAMB231_24_h_10_um
